GTF3C1
Homo sapiens, CM4AI KOLF21J CRISPRi Gene Perturbation Atlas, Harmonizome

Up-regulated genes (242):
MYH7B, EDN3, NOTO, EIF4EBP2, CNTNAP4, STAP1, INHBC, PRXL2A, FAM161B, ADAD2, ST8SIA2, KANTR, OR7C1, P2RX3, RAB11A, MLANA, LIX1, CD86, NPIPA5, CTRB2, H3C14, KHDC3L, TAPBPL, ALDH8A1, OR2A42,
SLC6A4, PTP4A1, C6orf52, THEMIS, AVPR2, ESPNL, ORM2, H2BK1, FCRL5, ZNF703, VSTM2A, TAS2R31, EPS8, PIK3C2G, AGA, CCNO, SLC7A8, ELF4, TMEM42, BUB1B, SMIM23, DMRT1, CLDN18, DRC5, TAAR1,
SLCO2A1, COX8A, PCDHGA3, SH2D4B, TAS2R10, AKR7A3, FRYL, LRRC36, MAEL, CD27, ALDH3A1, MUC6, VBP1, CBX8, KCNJ2, SYNDIG1L, KPNA3, PTPRZ1, DAO, HIPK4, CHI3L2, BSX, GPR179, NELL1, PDE7B,
DHH, CALCOCO1, THSD8, BBS1, PPP1R3A, GRXCR2, OR52N5, B3GNT9, PRR4, PGBDF, CD79A, SMIM43, PCDHGA9, F2RL2, KLF8, RPS27A, CAMK1G, ABCG8, UNG, POTEI, LGSN, HDAC3, KIAA1755, CYP2E1, STAB1,
MYL6, CXCL16, GRM2, POR, SGCZ, SNUPN, CCL15, RPL15, SIX1, EEF2KMT, BTN3A3, CEP295NL, CCS, OR2AT4, DDX5, CDHR1, NACA, ATOH7, TMC6, AQP7, VSTM1, AK1, C1orf116, ARHGEF15, ZCCHC12,
NCAN, ELFN2, CLK3, SPDEF, PNMA6F, FRMD1, DLK1, NPIPB8, KCNE1, NYAP2, DRC7, CLDN2, CARD9, GC, MYO1G, PRTN3, MFAP5, SEMA4C, TTBK1, SDR16C5, SMPD3, NPIPB9, POU2F3, HES1, TEX12,
NECAB2, ABTB1, ZNF580, AIFM3, VPS39, LPO, CELA1, SLC40A1, ZNF467, SLC28A2, HTR6, DQX1, ARG1, RAG2, APOD, TSHZ1, RGS22, BHLHA15, CHL1, GJA4, MAP1LC3C, PXDC1, C11orf16, ARMC2, ZNF354A,
MUSK, RPL14, TSNARE1, ABO, CLDN12, PIK3IP1, SCRG1, KCTD11, CKM, H2AX, CACNA1G, GDF9, NIBAN3, ADAM8, IGFBP6, SIX4, KCNK4, NOTCH2NLR, MS4A4E, SIDT1, CLCNKA, AKAIN1, VXN, SLC2A2, GPR85,
CYP4A22, RRAD, SLC16A9, AKR1C1, SCN2A, CSF1, ISLR, GLRA1, CAMK2B, PARP9, H4C14, S100B, GUCA1C, NDUFA13, LYL1, AGAP2, ITGB3BP, IRGM, PPTC7, BMP5, CXCR2, PCDH20, H2AC1, VCX3A, AGBL1,
BDKRB2, LRRC37B, FAM209B, MAPK14, IKZF2, PLGLB2, DUSP10, G0S2, F2, ZNF396, CD38, FSAF1, TCL1B, CYP21A2, KRT39, CELA2B, GLIPR1L1
